Organism: Rattus norvegicus
Source: Enrichr library DrugMatrix
Set type: genes differentially expressed in rat or human cells and tissues after a compound
Resource: https://ntp.niehs.nih.gov/drugmatrix/

Up-regulated or higher (312):
Abhd8, Acaa2, Acads, Acsl4, Acyp1, Adora3, Adra1b, Auh, Aif1, Alpk3, Amacr, Amfr, Anapc2, Ankrd13c, Anxa1, Anxa5, Araf, Arl6ip5, Arpc1a, Asic3, Aspa, Asxl1, Atp1a3, Atp5f1a, Atp5f1c,
Atp5f1d, Atp5mc1, Atp5mc3, Atp6v0b, Atp6v1f, Baat, Banf1, Baz1b, Bola1, Btg2, C10h1orf35, C18h18orf32, C1h11orf58, Capn15, Cbr4, Ccl2, Ccng1, Ccni, Cct2, Cd74, Cdc42, Cdk5, Cdkn1c, Cdkn2c, Cdv3l1,
Chd1l, Chst10, Ciao2a, Ciao2b, Cib1, Cltrn, Clybl, Col4a1, Commd6, Comt, Cope, Cpa3, Crb3, Crmp1, Cryab, Cstb, Cyp2e1, Dapk1, Ddit4l, Defb1, Dnaja2, Dstn, Dusp2, Eif2s2, Eif3h,
Eif4a1, Emb, Emcn, Etfb, Faap24, Fastkd2, Fmc1, Fos, Foxa3, Ftcd, Fth1, Fxyd2, G0s2, G3bp2, Gchfr, Gclm, Gdi2, Ggh, Ghdc, Glod5, Glrx3, Gng13, Gnmt, Gnpnat1, Gpx8,
Grpel1, Gsr, Guk1, Hadh, Hddc3, Hexa, Hmga2, Hmgb1, Hnmt, Hpgd, Hrg, Hsd17b10, Hspa8, Hspe1, Ibsp, Id2, Id3, Igfbp5, Inhbe, Inmt, Isg20l1, Itpa, Ivns1abp, Jun, Katnbl1,
Kcna2, Khk, Kifc1, Kmt2b, Kti12, Lactb2, Lage3, Lamb1, Lck, Ldhal1, Lhpp, LOC690109, Lsm5, Lyz2, Mag, Man1b1, Map2k5, Marcks, Mat2b, Mcee, Mcrip2, Med1, Mgat3, Mgst1, Mif,
Mmp2, Mrfap1, Mrpl14, Mrpl32, Mrpl9, Mrps23, Mrps25, Mrps30, Mrps33, Mrps5, Msrb1, Naxe, Ndufa3, Ndufb10, Ndufb11, Ndufb8, Ndufs2, Ndufs7, Ndufv2, Nit2, Nlgn2, Nme2, Npc2, Nprl2, Nptxr,
Nrep, Ntaq1, Nxt1, Odc1, P2rx2, Pabir1, Papss1, Paxx, Pccb, Pck1, Pcmtd2, Pcsk7, Pecr, Perp, Pex5, Pfdn1, Pfdn5, Pgap6, Pip4k2c, Pip5k1c, Pkd2, Pklr, Plaat3, Pld2, Pop5,
Popdc2, Ppa1, Ppargc1a, Ppm1f, Ppp4r3a, Prodh2, Prp2, Prpsap2, Psma5, Psmb3, Psmb4, Psmb7, Psmc2, Ptpn7, Pum2, Rab11a, Rai14, Ran, Rarres2, Rbm39, Rbp1, Ren, Rexo2, RGD1565157, Rhoc,
Rnaset2, Rpl13a, Rpl29, Rpl32, Rpl35a, Rps10, Rps11, Rps15, Rps17, Rps19, Rps3a, Rps5, Rpsa, Rrp7a, S100a1, S100a4, Samm50, Sar1b, Sars1, Scn4a, Scoc, Sdf4, Sdhb, Sec23b, Selenbp1,
Selenof, Septin4, Serpini2, Sert1, Sertad1, Shmt2, Slc25a30, Slc25a45, Slc29a3, Slc7a12, Slc7a9, Slk, Slpi, Smad5, Smagp, Sms, Snrnp27, Sod1, Son, Sostdc1, Spag9, Sparc, Ssna1, Stmn1, Swi5,
Tacr1, Taf4, Tagln2, Tbca, Tent4b, Tfam, Tfrc, Tgoln2, Thtpa, Timm8a1, Tle5, Tmbim6, Tmed7, Tmem147, Tmem14c, Tmem150a, Tmem208, Tmem50a, Tnf, Tollip, Tpd52l2, Triobp, Trir, Tsc22d1, Txn1,
Txndc15, Uqcc2, Uqcrc2, Use1, Usp5, Vipr1, Vps51, Washc2c, Wdr36, Wfdc2, Zfp36l1, Zfp469

Down-regulated or lower (288):
Abca2, Abhd14b, Abhd17c, Acaa1b, Acadm, Acox1, Acsm2, Acss2, Acy1, Agrn, Agxt2, Ahcy, Ak3, Akr1a1, Akr7a3, Aldh6a1, Anapc5, Ankib1, Anpep, Ap2m1, Apoe, Apoo, Arl2bp, Arl8b, Aspg,
Atp1b1, Atp5mf, Atp5po, Atp6ap2, Atp6v1c1, Atrnl1, Babam2, Bckdk, Bex3, Bkgd, Bri3, Bsg, Btbd1, Btbd2, C13h1orf115, C17h6orf62-ps1, C1qbp, Ca2, Calb1, Calm2, Camk2n1, Cbs, Ccdc47, Cd63, Cela1,
Cept1, Ces1c, Cfl1, Chmp6, Churc1, Cisd1, Cisd3, Clp1, Cltc, Cndp1, Cnn3, Copb2, Cops6, Cops9, Cotl1, Cpq, Crtap, Csad, Csde1, Ctbp1, Cth, Ctsh, Cuta, Cxxc5, Cyb5a,
Cyb5b, Cycs, Dao, Dcn, Ddc, Degs1, Dio1, Dnpep, Dnttip2, Dpp4, Dpp7, Dusp3, Dusp7, Dync1li2, Eef2, Egf, Ehd1, Ei24, Eif5, Enpep, Epcam, Ephx2, Eps8, Esd, Ethe1,
Etnk1, Fads1, Fbh1, Fbp1, Fbxw5, Fh, Fibp, Fmo1, Folr1, G6pc1, Gatm, Gc, Gclc, Gk, Glb1, Glmp, Glul, Glyatl2, Gpx3, Gsta2, Gsta3, Gstp1, Gstt3, Hadhb, Hao2,
Herpud1, HIAT1, Hmgn1, Hsbp1, Htra1, Iah1, Idh3g, Igsf11, Immt, Ip6k1, Itm2c, Kiaa1191, Klk1b3, Pnp, Lamp1, Laptm4b, Larp4b, Lmcd1, LOC103690178, LOC494529, LOC685548, Lrp2, Lrpap1, Ltbp4, Maf,
Maf1, Mbd3, Med25, Mpst, Mrpl17, Mrpl30, Mrps16, Mtarc2, Mtch2, Nat8f3, Ndrg1, Ndufa5, Ndufb5, Nedd4, Nedd8, Nherf1, Nit1, Nlrp6, Nme3, Nnt, Npm1, Nr2f6, Osbpl9, P4hb, Pacc1,
Pah, Palm2akap2, Papss2, Park7, Pcbp1, Pdcd6ip, Pdzk1ip1, Pgam1, Pgrmc1, Phb2, Phldb1, Phpt1, Pkig, Plac8, Plpp2, Pnpla2, Ppp1cc, Ppp2r1b, Prdx1, Prdx2, Prelid1, Prph, Psat1, Psma1, Psmd2,
Psph, Ptgds, Pttg1ip, Pxmp4, Pyroxd2, Rack1, Rb1, Rbbp7, Rbis, Rbm8a, Rbpms2, Rere, Retsat, RGD1564906, Rheb, Rin2, Rnf10, Rnf5, Rpl10a, Rpl23, Rpl39, Rpl6, Rps8, Rraga, RT1-Da,
Sae1, Scnm1, Sdcbp, Sdhd, Selenop, Sephs1, Serp1, Sesn1, Slc16a1, Slc17a5, Slc19a1, Slc22a1, Slc22a18, Slc25a3, Slc25a4, Slc37a4, Slc39a8, Slc3a1, Slc3a2, Slc4a4, Slc6a18, Slc6a8, Slc7a7, Snx2, Snx5,
Spp2, Sptbn1, Srsf5, Stip1, Sumo3, Sypl1, Tcp1, Tff3, Tgm2, Thada, Timm13, Tmed10, Tmed9, Tmem256, Tmem39b, Tmlhe, Tns1, Tpt1, Tsen34, Tst, Ttc1, Tuba1b, Tubb4b, Txnip, Ube2e2,
Ugdh, Uhrf2, Umod, Uqcrh, Uso1, Vamp5, Vapb, Vps29, Wbp2, Wdr1, Wls, Xylb, Zfx

Gene list: Acetazolamide-47 mg/kg in Corn Oil-Rat-Kidney-1d
